Organism: Homo sapiens
Source: Enrichr library L1000 Kinase and GPCR Perturbations
Set type: genes differentially expressed after knockdown, knockout, mutation or overexpression of the named gene
Resource: https://clue.io/

Up-regulated or higher (300):
ABCD2, ACOXL, ADAMTS20, ADAMTS6, ADAMTSL2, ADCK2, ADNP2, ADO, ADRA1A, ADRB1, AKAP6, AKIRIN2-AS1, AP4E1, ARFGEF2, ASB4, ASIC3, ATXN2L, ATXN3L, ATXN7L1, B3GALT5, BAIAP2L2, BAZ2A, BRCA2, BRSK2, C2CD2L,
CABP2, CACNA1G, CCIN, CDH20, CDH9, CDK13, CDKL5, CDY1, CEP250, CERNA1, CFAP68, CFAP74, CFTR, CHPF2, CHRNB3, CHRNB4, CNGB1, CNKSR2, CNOT4, CNTN6, CRYBA1, CYSLTR1, DAGLA, DCLK2, DHRS7,
DIAPH2-AS1, DLGAP2, DNAJB12, DUSP21, ELOA2, EML3, EPOR, ETV2, EVI5, EXOSC1, FAM110D, FAM13C, FAM174B, FAM204A, FASLG, FBXW10B, FCGR1A, FDPS, FETUB, FFAR3, FLJ13224, FLJ20712, FRMPD4, FSCN2, FUT1,
GALNT8, GAPDH, GARNL3, GCC1, GCNT4, GFRA2, GHSR, GJA9, GLRA1, GML, GNAT2, GNB5, GNRHR, GOLT1B, GP6, GPATCH4, GPR68, GPR88, GRID2, GRIK4, GRM5, GRM8, GUCY2F, H3-4, H3C1,
H3C12, H4C2, H4C4, H4C7, HEXA-AS1, HIF1AN, HLA-DRB4, HNRNPA2B1, HOXD12, HR44, HTR7P1, ICOSLG, IFNA1, IFNA8, IGH, INSL6, ITGB1, ITSN2, JPH3, KCNC2, KCNH6, KCNJ10, KCNK13, KIAA0319, KIAA0408,
KIF24, KIR2DL1, KLF17P1, KNL1, KPLCE, KRT35, KRTAP1-3, KXD1, L3MBTL1, LATS1, LCOR, LFNG, LGALS13, LIG4, LOC100127886, LOC100130354, LOC100287483, LOC220077, LOC257152, LPAL2, LSM14A, MAML3, MAP1A, MAP6D1, MGC13053,
MIP, MKRN7P, MLNR, MMS19, MOGAT2, MPIG6B, MPL, MROH9, MRPL41, MSH6, MTF2, MTNR1A, MUSK, MYO7B, N4BP2L2-IT2, NDUFAF5, NEUROG2, NGDN, NIPAL3, NOL10, NOX3, NPAS3, NPVF, NR2F6, NSUN7,
OLAH, OPRD1, OR10H2, OR11A1, OR1A2, OR2H2, OR2W1, OR3A1, OR7A10, OR7A17, PAPOLB, PAPOLG, PAX3, PBOV1, PCDH11X, PCDHA2, PCDHB8, PCDHGB6, PDHX, PHF24, PIGZ, PITPNM3, PKD2L2, PLA2R1, PLAGL2,
PLOD3, POU6F2, PPBPP2, PPIAL4A, PPY2P, PRDM9, PRO2012, PRO2964, PRORP, PTH, PTTG2, PVT1, PYGO1, RAB3GAP1, RAB9BP1, RAD21L1, RASGRF1, RAVER2, RBM12B-AS1, RFXAP, RGS11, RIMS1, RIMS3, RNF32, RPS16,
RPS20, RS1, S1PR5, SAA3P, SARDH, SCNN1D, SCRT1, SEC14L3, SEMA3D, SERGEF, SIK2, SIN3B, SLC11A2, SLC25A30, SLC25A42, SLC5A4, SLC8A1, SLC9A7, SMAD5-AS1, SMG7-AS1, SMIM2, SMIM7, SOCS3, SOX30, SP2,
SP3P, SPICE1, TACR3, TAOK3, TAS2R14, TAS2R16, TAS2R3, TAS2R9, TBC1D2B, TBR1, TDRD1, TEX12, TGFBRAP1, THPO, TIAL1, TIAM2, TLE6, TMEM151B, TNFRSF10D, TNKS, TNP2, TP73, TRAPPC12, TRBC2, TRHR,
TRMT44, TRPC5, TULP1, UCN, UNC93A, USP29, VHL, VPS13A, XCR1, XYLB, YIPF4, YTHDC2, ZBTB7A, ZHX3, ZNF287, ZNF362, ZNF407, ZNF41, ZNF440, ZNF471, ZNF80, ZNF81, ZPR1P1, ZSWIM1, ZXDB

Down-regulated or lower (300):
ABCD1 ABCD4 ACAD10 ACBD4 ACTG1 ADAM20 ADAM5 ALDOAP2 ALX3 AMELY AMOT APOL5 ARHGAP10 ARMC7 ART1 ATG12 AURKC BBS4 BLTP3B BMP1 BRAF BTN2A3P C11orf16 CACNA1F CACNA1I
CACNB4 CADM3 CARTPT CASP2 CASR CCDC57 CCNB1 CD40LG CEND1 CEP162 CETN1 CFAP410 CFAP70 CHRNA2 CHRNE CLCN1 CNGB3 COLQ CPLANE2 CR1 CRADD CROCCP3 CSNK1E CSNK1G1 CST8
CYRIB DDX19A DDX51 DMAC2L DMC1 DNAJC4 DOC2B DRAP1 E4F1 EFCAB11 EFR3B ELL EPHA1 EPM2A EPN1 ERN1 EZH2 FAM162A FER FGF23 FGFR2 FOXH1 FOXN1 FRMD1 FSTL4
G6PC2 GAS8-AS1 GDNF GGA3 GIN1 GJB4 GJD2 GLP1R GLRA2 GMPPA GNL3LP1 GNRH2 GOSR2 GPR21 GPS1 GRIP2 GRPR GRTP1 GSN-AS1 GSTT4 GTPBP1 H1-1 HDAC6 HIF3A HLA-DOA
HNRNPU HOXA6 HOXC11 HS1BP3 HS3ST3A1 HSPB1 HTR1D HTR4 HTR5A IGHG1 IHH IL5RA INPP5B INPP5K IRS4 KCNJ5 KCTD17 KIF25 KIF25-AS1 KIR3DX1 KIRREL1 KLHL1 KLHL22 KMT2D KRT8
KRT83 KRT84 L2HGDH LINC01565 LLGL1 LMAN1L LMX1B LOC100130331 LOC100131510 LOC644450 LOC730227 LOC80054 LONRF3 LRRC37BP1 LRRN2 LUZP4 LYZL6 MADCAM1 MAGEL2 MAP3K10 MED15 MEST MIIP MORN1 MRM1
MRNIP MRPL12 MRTFA MS4A5 MTFR1 MYBPC3 MYCBP MYCNOS NAA11 NAA80 NCAPH2 NCR1 NCS1 NENF NEUROD6 NEUROG3 NKX2-5 NKX6-1 NPHP1 NPY2R NR6A1 NRG2 NSA2 ODAD2 ONECUT2
OR12D2 OR1D2 OR1F1 OR1F2P OR2B6 OR52A1 OR7C2 OSBPL10 OSGEPL1 OSM PADI1 PCDHB11 PCDHB12 PCDHB13 PCDHB3 PCDHB6 PCDHGC3 PDCD1 PDE6G PFKFB4 PHKA1 PHTF2 PKD2L1 PLAC4 PLCB2
PLD2 POLR2C POU3F1 PPARG PPIL2 PPOX PRDM13 PRDM14 PREX2 PRKCE PRM2 PRPF4 PRRC2A PRY PTCH2 PTGER1 QTGAL QTRT2 RAB3IL1 RAD54L RBPJL RECQL5 RFX2 RGSL1 RHO
RIPK1 RNF5 RPIA RPL24 RPL35A RPL36AL RPL3L RPS24 RPS3A RPS7 RUNX2 SAMD4B SCAND2P SCN4A SCTR SIRT5 SLC14A2 SLC1A7 SLC25A4 SLC2A11 SLC5A7 SLC66A1 SLC6A7 SNX27 SPACA1
SPINT3 SPTB SRP9 SSX3 ST8SIA2 STAT2 STK10 SUMO2 SYN3 SYT2 TAAR3P TACSTD2 TADA2A TAFAZZIN TARS2 TAS2R4 TBX4 TBX6 TCP10L3 TEP1 TEX11 TMEM143 TMSB10 TNXB TPSD1
TRADD TRMT2A TRMT61A TSPY1 TTC38 TUBA1C TUBA8 UCP1 VIPR2 WNT6 WRAP53 YWHAH-AS1 ZBTB25 ZBTB7B ZFP64 ZFR2 ZNF174 ZNF208 ZNF219 ZNF442 ZNF550 ZNF586 ZNF614 ZNF669 ZSCAN5A

Gene list: STK10 knockdown 96h PC3
